Gene list: KAT5
Species: Homo sapiens
Database: Harmonizome dataset LINCS L1000 CMAP CRISPR Knockout Consensus Signatures
Description: K(lysine) acetyltransferase 5. The protein encoded by this gene belongs to the MYST family of histone acetyl transferases (HATs) and was originally isolated as an HIV-1 TAT-interactive protein. HATs play important roles in regulating chromatin remodeling, transcription and other nuclear processes by acetylating histone and nonhistone proteins. This protein is a histone acetylase that has a role in DNA repair and apoptosis and is thought to play an important role in signal transduction. Alternative splicing of this gene results in multiple transcript variants. [provided by RefSeq, Jul 2008] (NCBI Entrez Gene Database, 10524)
Link: https://ncbi.nlm.nih.gov/gene/10524
Set type: gene perturbation
Association: gene-gene associations by differential expression of gene A following perturbation of gene B
Measurement: gene expression by L1000 assay

Increased expression (250):
GSTZ1, MYC, S100A8, GPNMB, PLK2, H1-2, NEDD9, CA2, H2AC6, ATF3, LCN2, H2BC5, H2BC12, HSPA1A, CLU, BHLHE41, PTGER4, MMP7, CX3CR1, GPR137B, KLK6, IGFBP3, ERLIN2, CITED2, BTG1,
TRIB2, S100A7, AMOTL2, SNAI2, KYNU, PAN2, PTN, HSPA2, SMPDL3A, RARRES1, DAAM1, ALDH1A3, SLC12A2, RXYLT1, LZTFL1, PALLD, CEP15, BAMBI, GALC, ADO, ID4, TCTN1, MLF1, ACKR3, GAS1,
EGR2, PRSS23, GMPR, PROM1, CIRBP, ZNF185, P3H2, WASHC3, IQCK, ACYP2, TLE1, KLK10, CREG1, LMCD1, TMEM45A, DEFB1, EFNB2, KLF4, IFI27, ID2, SGK1, FTH1, ZIC1, ST6GALNAC2, ARHGAP29,
AMIGO2, TFF1, FST, WWOX, CPVL, BIK, BBOF1, DRC9, TPPP3, GATA6, SEMA3C, WWTR1, FUCA1, DUSP10, RNASET2, HMGA2, SOX9, GOLGA8A, CCN2, MAL, SH3BP4, DNAJB2, HEY1, HSD11B1, CDH6,
ETFB, SIK1, LXN, MLPH, ARL4C, PPP1R15A, WLS, MID1, NME5, SPOCK1, EPHA4, CHCHD7, RRAGD, FOSL2, GEM, SPP1, TARP, ADRB2, CADM1, MYOF, SOX4, KRT5, UBE3B, KRT14, CAPN3,
S100A9, PIGP, HMOX1, MYB, DHCR24, NUAK1, CDKN1A, KRT15, PABPC4, ALDH1A1, DMAC2L, ATP9A, RHOBTB3, NRCAM, RND3, FABP7, ALDH6A1, IGFBP5, EFHC1, ABLIM1, YPEL5, HMGCL, SPARCL1, IER5, SQSTM1,
GATA3, LMO2, KLK5, EPS8, DKK1, ASS1, TECR, CSTA, IFI6, IRS1, BCAS3, IRS2, CLGN, HERC6, PCCB, KLHL21, CAV1, TUFT1, MFSD1, KLK8, CRYAB, TACSTD2, HMGCS1, PSAP, ANKRD13C-DT,
CCN3, INHBB, IFT122, NKX3-1, TRAPPC6A, GADD45B, KRT23, SAP18, ALDH2, TARBP1, LIMCH1, OSR2, EMX2, ERBB4, SLC25A14, OLFML2A, CHI3L1, TRIM16, NPC2, GSTM3, FZD7, LANCL2, GPRC5B, TNFAIP3, PI3,
GABARAPL1, ZMAT3, INPP4B, CEL, MYLK, GREB1, PIGV, CCT6B, NEBL, FHL2, RNF103, TSC22D2, CAMK2N1, MAFB, SLC31A2, S100A2, ADAMTS5, CCDC28A, PALMD, GOLGA8H, PLCG2, MITF, GOLGA7, POP4, KCNJ2,
TSC22D1, PLCL1, VTCN1, RIN2, ALDH4A1, ARMCX1, SLC6A14, ANXA3, SLC4A4, AKR7A2, NCAM1, MATN2, GPX2, RPS4Y1, TFAP2C, CELSR2, TPCN1, APPBP2, ATF5, HDAC9, CSGALNACT1, FOSB, SERPINB4, PUF60, EML1

Decreased expression (250):
MLLT11 TFPI2 ANPEP PGGHG PLCB3 PYCR1 MELK HOXB2 MDK ADCY7 JCHAIN DCK CBS KIF20A SPINK1 RUSC1 JPT1 NME4 CRIP1 PAICS RSF1 COCH ANKS1B SCGB1D2 ANP32E
MCUB MRPL12 SAMSN1 CEACAM6 TCL1A POLE2 GLS DLAT SSBP2 FGG IL17RB MSX1 LMNB1 GARS1 SLC2A3 SEC23A CHEK1 KIF2A CTSZ OIP5 PAX5 DCUN1D4 UCK2 LTB PPP1R14B
GFPT1 SRPK1 ECT2 SRP72 DHRS11 NFATC3 RFTN1 PPP2R1B NUP160 RUBCNL PRDX2 POU2AF1 CDK2AP1 MCM10 RAB6A SFTPB BAZ1A SERPINA1 SPC25 CXCL14 LRP4 TUBB2A TRIM14 MPZL2 PAK1
PGAM1 SLC35F2 PCK2 MAOA ZMYM2 CXCL5 IDO1 FAM131A CEACAM5 CYTIP CHN1 TAL1 N4BP1 KIF18B GRIA2 PLP2 POSTN FGB GRB7 ALOX5AP APOB SLC2A5 ARPP19 FKBP10 STRN3
DENND5A PTBP3 LBR CEACAM1 MCM6 F12 TMEM126B SLC25A15 PITX1 TPX2 NR2F6 COA4 CRLF1 FKBP11 SST N4BP2L2 PRC1 PTGS2 JADE2 PSMD11 AARS1 UBA6 PBK TUBGCP4 FOXM1
BTG3 VCAN CACYBP ILK PCLAF UBL4A NPTX2 GSTA1 SELENOW CHEK2 IL7R SLC26A2 ME2 RAB25 PDSS1 ANP32A PPAT STK24 THAP9-AS1 DGKA IL32 XPOT KLHL23 CRLF3 PTP4A3
LPCAT1 CHORDC1 PLCXD1 ASPM DPT DBN1 NKX2-1 ZW10 CDHR5 CNR1 COL3A1 H1-0 STK26 EPRS1 TBL1XR1 MTFR1 REC8 DCTPP1 JMJD6 GAB2 ZNF107 XBP1 TLCD3A MYBL2 CIT
MAD2L1 TOM1L1 TRIP13 TRIP10 SFTPA2 HMGB3 MS4A1 SV2A PSIP1 NEK7 THAP12 KIF14 PTK7 ENO2 SLC20A1 IARS2 MRC2 MBOAT2 CD52 IFITM1 ADAM19 CRYZ FHOD1 AKR1C2 APOC3
SI IL10RA CLIC1 STK25 NDUFA6 MCUR1 BCAT1 MOB4 APOA4 DONSON CEP55 KIF23 GREM2 ABI2 SNRPB KIF11 CDC123 INSL6 SCAMP1 ARHGAP45 SETD5 GASK1B SNRPA1 CD79B KCTD9
HAPLN1 USP1 SNRPA POLR3G TXNDC15 MOCOS ALDH18A1 ZNF207 TSPAN13 CCDC28B VIL1 REXO2 EPN2 VPREB3 TRIB3 CLIC2 GINS2 ID3 RAPSN THY1 FCGR2B NPM3 RAPGEFL1 SERPINH1 SRSF1
